Screen: Cell-essential genes in GB-1
Species: Homo sapiens
Database: BioGRID ORCS
Description: Genes with a Scaled Bayesian Factor (BF) greater than 0 were identified as fitness genes (hits) for this cell line in this CRISPR screen. The modified BAGEL analysis computed gene-level BFs by the sgRNAs by averaging them instead of summing them. A 5% FDR threshold was used.
Cells: GB-1 (Glioblastoma Cell Line)
Setup: Timecourse, 14 Days
Phenotype: cell proliferation
Library: Human CRISPR Library v.1.1 (CRISPRn, knockout, Cas9)
Format: Pool, negative selection
Genes scored: 17995
Analysis: BAGEL
Hit criterion: Score.1 (Bayes Factor) > 0.0
Study: Behan FM (2019), PMID 30971826

Hits (1353):
WDR1, VCP, UBL5, THOC2, SNRPE, SNRPD1, SNRPA1, SF3B3, SF3A3, RPS8, RPS4X, RPS3, RPS28, RPS18, RPS14, RPL5, RPL37A, RPL34, RPL32, RPL31, RPL21, RPL18A, RPL15, RPA1, RGPD6,
RAN, PUF60, PSMA7, PLK1, PLGLB2, PAFAH1B1, NUTF2, LSM3, KIF23, ISCU, HMGCS1, H2BC15, H2BC7, GTPBP4, FAM86B1, ERH, CSE1L, CDC27, BCL2L2-PABPN1, RPL6, PRPF38A, RPS15A, RPS23, AURKB, SF3B5,
SMU1, HNRNPK, PSMA3, RPS19, DAD1, CDK7, SF3B6, RPL3, TUBB, CLP1, PSMA2, POLR2A, RPL10A, CRNKL1, RRM1, DYNC1I2, COPB2, MAK16, CCT4, KIF11, SNU13, ABCE1, UBE2M, RPS11, PRPF19,
CDC16, PLK4, RPL13, ESPL1, EIF1AX, KIF18A, PHF5A, GTF2E1, DTL, POLR3A, POLR2G, KAT8, CENPN, NSA2, SNRPG, SRSF3, ANAPC1, PSMA6, KIN, ANAPC10, POLD1, EIF2B2, MED11, RPL12, GPN2,
DHDDS, EEF2, PSMB5, SNRPD3, PELO, NDUFC2-KCTD14, ALDOA, PRPF31, TICRR, HINFP, RPL11, RBX1, PHB2, LSM5, GGPS1, FARSB, H2BC3, NEDD8, RPS21, KARS1, PSMC6, GPX4, LTO1, SNRPF, NAA38,
RPL23, RPL30, UBE2I, QARS1, PRPF8, RPS12, PRELID1, PFDN6, GPN1, SBDS, DCTN6, TRAPPC3, EPRS1, XAB2, SPC25, SRP54, CCT3, CPSF3, PRPF4, NCBP2, ACTR10, SRP19, WDR33, TRMT112, UBA52,
VPS25, SF1, POLR2D, NSF, GNL3, NUF2, SRSF2, MED6, DDX54, RPS7, RPL7L1, SNAPC3, RPS25, DDX56, CHEK1, CWC22, PPP2CA, SPOUT1, U2AF1, RBM17, CTCF, NIP7, CCNA2, NARS1, PPAN,
SART3, ATP2A2, LSM4, RCC1, RPF2, PSMC4, RPS20, DYNLRB1, PAK1IP1, MAGOH, SUPT6H, BRF1, EIF2S3, SACM1L, NAA50, HSPA8, CENPE, MAD2L1, NAPA, ARL2, CDK1, WDR75, ARCN1, RPL7, TOP2A,
ZPR1, CHMP2A, DDX49, RPLP1, RPSA, PSMB2, RPS16, CIAO3, CDC23, SAP30BP, HNRNPL, CHAF1B, XRCC6, AARS1, NOP58, LCE1A, POLR1F, INTS11, PSMA1, ATP6V1E1, TCP1, TUT1, RPL27, SRBD1, RPP21,
ACTL6A, BRF2, RPA2, DDX47, RACK1, LSM7, SNAPC2, SSU72, CCND1, NUP160, RPS27A, COPZ1, H2AC16, GTF2E2, CHMP4B, RBM39, SEC61G, YARS1, RPL14, COPB1, LSM2, POLR2B, HAUS3, PRC1, RPL24,
NOP14, CCT6A, IGBP1, MED31, RPA3, CDK9, RPL36, RPL27A, CDC42, POLR2E, YBX1, KRTAP5-10, POLR2F, PSMB6, CKAP5, RPS15, SPDL1, SARS1, NCBP1, RMP64, HEATR1, EIF4A3, VIRMA, COPS5, DTYMK,
SKP1, HAUS1, CDC5L, SNW1, USP17L5, UPF2, SPC24, ITGAV, SEH1L, FCF1, PSMD12, UFD1, PPP1R7, RIOK1, EXOSC9, FTH1, SEM1, SNRPD2, RANGAP1, POTEM, CENPW, BUD23, PPP1R11, EEF1A1, NUP155,
SAE1, LCE2A, GRPEL1, NPIPA5, COPA, ECD, DHX37, RUVBL2, TBC1D3F, LONP1, CENPM, CFAP298, RPL36A, EIF2B4, UBE2C, WDR70, FBXO5, RPL23A, TANGO6, CDC123, POLR3B, NOL12, ALG1L1P, SDE2, MTBP,
PWP2, WDHD1, SMC6, MED30, PHB1, RPS5, EIF3I, RPL8, HMGCR, CINP, RARS1, DKC1, RPL17, URI1, UBTF, PSMB4, MT1E, TARS1, RSL1D1, TXNL4B, CCT2, SUPT16H, PSMD2, RAD21, PSMB3,
MED7, SMC1A, WDR77, INTS4, RPLP0, UBIAD1, IMP3, RRP1, TXNL4A, YJU2, SMC4, LYRM4, PRELID3B, ZCCHC9, TSR2, PPP1CB, RBMX, PFDN2, CARS1, RCL1, PAM16, MTREX, HCFC1, TTK, CDT1,
PSMA5, RPL19, CUL3, RPL18, UROD, WDR43, SLU7, BIRC5, MED4, PSMA4, SS18L2, NOP16, CENATAC, BPTF, POLR2H, NMD3, AAMP, GINS1, NUP133, CDC7, RPS13, RGS13, MCM2, TNPO3, RAC1,
POLE2, H2BC4, ALG11, RRM2, DDB1, TBL3, DDOST, EIF3B, EXOSC6, ZNG1C, LARS1, AQR, CTDP1, SKA1, GTF2A2, IARS1, EIF2S1, GTF3C1, DYNC1H1, GYPE, CDC37, NOB1, PSMD11, POP1, GINS2,
SDAD1, DDX59, RPS9, U2AF2, EIF3F, RFC5, MED28, NIFK, NSL1, PSMC3, MATR3, PREB, MTOR, MAT2A, RIOK2, U2SURP, TBCA, PRAMEF6, LCE1E, POMP, TTC1, SRSF1, MDN1, POLR2L, PPIL2,
TTC27, NVL, UBE2L3, NOL6, PPP1R12A, BYSL, INTS9, WDR18, THOC1, SYMPK, EIF6, FBL, EIF4E, POLR2C, SGO1, ANAPC2, SCFD1, TRAPPC11, SUPT5H, H3C13, RAD51, RPL26, POP4, TOP1, SF3A2,
MED20, DDX18, SRSF7, FARSA, PMF1-BGLAP, GTF3C2, PCBP2, TRAPPC2, CCT7, HNRNPC, NAT10, PPIAL4G, GTF2B, WDR3, CCNK, DHX16, TRNT1, NPLOC4, H2BC9, ISG20L2, BCCIP, TUBA1B, CAPZB, USP39, NUBP1,
ARFRP1, MEPCE, THAP1, POLR2I, RBMX2, BMS1, KPNB1, RNF4, DUT, CCNB1, EFTUD2, CLNS1A, NDE1, NRF1, PSMD1, CCNH, FNTA, TPT1, POLR1C, RACGAP1, UTP4, WDR12, ABCF1, H2BC13, ELOC,
ATP6V1A, GAR1, TOMM40, RPL38, BCAS2, RPLP2, SMARCA5, RPAP1, VARS1, TXN, RPL4, INTS8, ANAPC4, EIF3CL, RBBP6, POLR1B, BNIP3, METTL16, DDX41, IARS2, NHP2, MAD2L2, NDC80, VDAC1, ABT1,
H2AC14, CRCP, CTR9, CPSF2, RABGGTB, CDC45, SNRNP200, BUB3, RABGGTA, FECH, GNL3L, CDC20, RRS1, RPL22, RPS6, TUBG1, DHX15, KCMF1, RRN3, PTPN11, ATP6V1B2, SF3B4, PSMB7, DBR1, CTNNBL1,
DDX10, MYH9, PPP1R8, GARS1, PNO1, BRIX1, ALYREF, CIAO2B, RPP38, PDRG1, CCT8, STX18, TRAPPC8, FIS1, DHX36, KRTAP4-11, KANSL2, GUK1, USP5, ATR, DNM2, TMED10, MED17, EIF2S2, UTP25,
SPCS3, POLD2, SNRNP27, GPN3, COPS8, IFITM3, POLA2, KRR1, SNAPC5, POLR3K, GNL2, BUD31, BARD1, LIN52, POP7, RPL35A, CDC26, RNF113A, COPS4, UPF1, NUDT21, H2AC6, DONSON, H2AC15, RPL13A,
XRCC5, RSL24D1, SPCS2, TSG101, RPL35, MPHOSPH10, PSMG4, PCID2, MIX23, PSMD7, EEF1G, PRIM1, KRTAP5-11, PCNA, PSMD14, RHEB, DNAJA3, GTF2F2, RPP14, NOL10, LSG1, PRPF40A, MRPL34, PPP1R2, NCAPH,
PSMD13, SF3A1, EXOSC2, UFC1, UTP20, NAA15, CHMP6, INCENP, DDX52, MFAP1, XPO1, PPP2R1A, ANKLE2, BUD13, WDR36, COX7B, MCM3AP, TBCD, ATP6V1D, TXNRD1, PSMC1, MAP1LC3B, INTS2, UXT, POLR3H,
YAE1, TARDBP, NUP35, TRAPPC1, PHAX, TUBA1C, POLR3F, EXOSC3, EIF2B5, DBF4, ZNG1A, PLRG1, EIF3C, RPS2, EIF3D, KRTAP12-4, HAUS6, NGDN, SF3B1, NDC1, HJURP, RNGTT, PGAM4, FKBP1A, GOSR2,
PMF1, TPR, DENR, SRP9, UTP11, UTP6, EIF5A, SKIC8, THOC5, RNPS1, ERCC3, SEC13, UBA1, MYC, FSAF1, SUCLA2, LSM6, PRPF3, TOPBP1, UBB, UBA2, SENP6, CDK11A, NCAPG, RAMAC,
NUP85, CIAO1, TIMM9, ARPC3, MZT1, INO80, RRP15, PSMB1, ATF4, GTF3C5, BET1, CDC6, LLPH, SRP72, EIF2B3, COX17, RFC4, SUGT1, NEDD1, RPP30, ARF4, PES1, COX19, CDCA8, PGGT1B,
CCT5, ISY1, WDR5, ELOB, ZC3H18, ARPP19, GOLGA6A, TERF1, SLC9B1, C6orf89, TFDP1, ANAPC5, NOL9, RPL28, TAF1C, GMNN, NOC2L, NUS1, VRK1, COPE, SEPHS2, DCTN5, DDX21, CSTA, MAJIN,
GTF2H1, POLR3E, RNMT, EIF3G, PMPCB, NOP10, IL2RA, SLC35B1, NKAP, SNAPC1, NSMCE1, DDX39B, EXOSC4, EIF5, DUXA, UTP23, CACTIN, WARS1, POLR3C, EEF1B2, ZNF98, MCM5, EIF3E, C19orf53, HSPE1,
TAF1A, KRTAP9-4, SAP18, DHX38, NFS1, SOD1, IMP4, NAA10, LTV1, PABPN1, SMC5, THOC3, NOLC1, TBCB, ATP5F1C, RFC2, SRCAP, HAUS8, CENPT, DHX8, GABPB1, DDX27, GABPA, GTF3A, CENPI,
NSMCE3, CENPA, EXOSC1, GGTLC2, NUDT4, PRPF38B, PDCD11, RPS24, ABCB7, SNX6, GINS4, PSMG3, TCOF1, ORC6, SFPQ, ESF1, C1D, SDHC, DSN1, DDX51, NUP205, AP3S1, NPAT, LDHA, PRMT1,
AMY1B, MMS22L, SSRP1, TFIP11, GPS1, RPAP3, TUBE1, DDX5, DARS1, SLBP, OLA1, CPSF6, SRP68, BOLA3, SNRNP25, H2AC12, PPIA, PHGR1, PYROXD1, UBE2D3, BTBD7, ELAC2, RPP40, DNTTIP2, AKIRIN2,
URM1, CASP3, HAUS5, CHCHD4, RBM22, SSB, CHMP7, MIS18BP1, GTF3C3, TOMM20, TMA16, RBM25, CDC73, SRRT, LAS1L, CMC1, 729574, RBMXL1, ATP5MJ, AKR1B15, H3-4, INTS7, H2AC17, YKT6, SRRM1,
THOC7, MARS1, TTF1, MRPS10, RCN2, SLC4A7, ACTR1A, ENY2, NOL7, CENPO, LCE2B, ATXN10, UBE2N, HSPA5, URB2, RPF1, COPS2, RRP12, EIF3A, MED29, ZMYM1, ANGPTL5, SLC25A5, RBM8A, YWHAE,
DIMT1, ORC3, DEFB129, NUP93, EWSR1, HNRNPH1, SMARCE1, NSMCE2, PWP1, NDUFB3, RRP9, DDX6, TSEN54, PFDN1, ATP6V1F, H3C14, NUP214, IPO11, DDX46, A1CF, SRSF11, SRPRB, PSMD3, JTB, TTC19,
HMGA1, BOP1, LUC7L3, EFL1, DMAP1, NAE1, USPL1, WTAP, HBS1L, NUFIP1, CRKL, MVK, DPH3, PGD, H2BC11, ATP6V1G1, CENPC, PRPF6, NCK1, CTU2, HARS1, ZNF431, TIPIN, RUMY4, BANF1,
TAF1B, POLR1A, SNRNP70, RBBP5, ZNF593, PNN, SEC62, STRAP, POLR1E, USP10, TEAD1, PISD, RPAP2, UTP14A, POLR2K, GTF2F1, AFG2B, SMS, ALG13, PRKRIP1, SYF2, H2BC8, EXOSC5, ATP5MG, NLE1,
KIAA1143, EXOSC7, EBPL, PDCD7, SSX2, MAP2K4, PSMD6, SAMM50, UBE2V1, CEBPZ, CCDC59, H2AC7, RBM7, EIF1, VBP1, TIMM44, CIAPIN1, ELP4, MED27, POLD3, RANBP1, FAM133A, GEMIN8, CDC40, EXOSC8,
POP5, LMOD3, CD3D, NUP98, BANP, CNOT7, ACTB, RFC3, INTS3, SKA2, FOXM1, HIKESHI, NOC4L, NOPCHAP1, DEFB103A, ZNF207, SASS6, RMP24, NDUFAF1, CEND1, SYS1, VPS28, ILF2, LIN9, SLC7A6OS,
NRDE2, SRSF10, ICE1, EIF4B, MED10, HNRNPA2B1, TEX19, BNIP1, PSMD4, TRRAP, H2AJ, GGTLC1, ANKRD23, ALG2, KRTAP21-1, RNF41, PA2G4, UBE2S, SCG5, DEPDC1, AFG2A, AP2S1, H2BC6, RPS10, SETD1A,
PPA1, NUP153, CTAG1B, ECT2, RFC1, ATP5MGL, UGT1A5, DAP, RBM14, CAND1, TOP3A, COPG1, EXOG, NUDC, CCDC86, NHLRC2, MT1F, SLC25A40, NUP107, TRAIP, LETM1, CUL1, MED21, ANAPC11, AZGP1,
RTTN, NUP43, RWDD4, NDUFS5, IDI1, ELP3, COIL, POLE, FAR2, GPKOW, PNISR, IK, NACA, SF3B2, UBE2D2, MIS12, PPP1R1A, LCE2D, RAD17, CIAO2A, PAF1, AHCTF1, CEP44, ARHGAP29, FCGR1BP,
KRTAP5-8, SMC3, VCL, DYNC1LI1, HAUS7, AK6, PDCD5, PTBP1, WDR46, EIF4E2, ARL1, PABPC1, FAM91A1, TAF1, PAPPA, DNM1L, HYPK, CMPK1, SPDYE1, DDX23, ZMAT2, TUBGCP4, CROCC, HUWE1, EEF2KMT,
TUBGCP6, CAB39, NOL8, NT5C3A, SOCS5, PPP2R3C, DELEC1, ANGPT1, ERVW-1, POLR1H, NUP54, PELP1, RTF1, TAS2R10, UFM1, RCOR1, POTEJ, IQCB1, KRTAP19-6, ZNF486, CCDC174, RAE1, NRBP1, MRPL10, NUP50,
NFE2L3, BORA, WBP1, TFB2M, KISS1, CCNYL1, AATF, POLR1D, SSX5, MT1B, PTCH1, NSFL1C, HEPN1, CIMIP1, SNAPC4, MASTL, NFYB, TOMM22, HNRNPA3, NCKAP5L, UQCR11, TRMT11, LPGAT1, POLA1, AP2M1,
SCGB1C1, SPRTN, HMGN4, BIRC2, DNAAF10, SOX2, ZNF385A, YWHAZ, TMEM183A, RAD51C, TMEM242, TBCE, SUMO2, ARHGAP35, NFYC, ZBTB17, PPP1CA, TIMM29, TGS1, AQP7, DHPS, CCDC90B, DAP3, TUBGCP3, UQCRH,
SMNDC1, INTS5, GBF1, LCE1F, MRPL36, MCTS1, RANBP2, CEP70, CDCA5, ESS2, PRCC, STXBP3, MCRS1, TUBG2, PPP4C, PGAM1, RAB18, HAUS2, ZNF212, DHX9, IFT88, DNMT1, SAMD9L, ANKRD34B, ARGLU1,
ACTR2, PSMG2, ERCC2, ARIH1, VCF2, TIMM13, SLC39A7, SIN3A, LGALS9C, ARPC5, SAT2, CEP295, TRMT5, CYTH1, MFN2, LYRM2, DSCR4, APOOL, ZNF428, CTAGE1, NUCLEOLIN, KRTAP4-8, GABARAP, SSX4, POU5F1,
ZNF587, VCY, HTATSF1, TP53RK, GPALPP1, SUB1, RBM28, KRTAP5-1, POTEI, TAS2R39, RAD52, RINT1, H2BC5, FLVCR2, MTRF1L, REM1, TAX1BP1, ZNF492, ACTR8, PRB1, TMA7, ISY1-RAB43, POLR1G, LCE2C, ITGA1,
PGK1, BACC1, KLF16, PKM, ELP2, PTMS, ETF1, FAM168A, TRAPPC5, RASA4, GTF3C4, 9142, ZNF425, UBE2NL, HIGD2A, POU2F1, GTF2H2C, CRCT1, RNF20, NUMA1, MRPS5, UBA3, CYP3A43, DR1, SNTA1,
DENND1C, VNN2, HYOU1, MED18, MLST8, EIF1AY, FDX2, MCM7, NARS2, CCDC12, LCA5L, FCER1A, SON, ZFP69, CHMP3, CCDC140, NUCKS1, DNAJC17, MAP3K4, RPE, LZIC, PNRC2, PSMC5, CEP192, TYK2,
DCP2, WDR25, SHQ1
